Organism: Homo sapiens
Source: Harmonizome dataset LINCS L1000 CMAP CRISPR Knockout Consensus Signatures
Set type: gene perturbation
Association: gene-gene associations by differential expression of gene A following perturbation of gene B
Measurement: gene expression by L1000 assay

Increased expression (250):
S100A9, S100A8, CHAC1, COG7, NPIPB3, NEAT1, MAP7, GUSBP3, SERPINB2, LCN2, PERP, MAMLD1, LEF1, BMP4, DDIT3, CXCL8, SSBP2, MNDA, ATP8B1, ZNF160, PAN2, PEG10, STC2, POLR2D, EIF5,
S100A12, ZNF721, GULP1, XIC, SLC38A2, KRT23, ITGAM, HK2, LTF, TM4SF1, ZNF91, ZNF652, SERINC5, ELANE, CST1, ANXA1, FN1, FCN1, HEBP2, PTK2B, PILRB, CTSK, AKAP9, CEACAM6, HSPA6,
ZNF665, ADM, RGCC, CSAD, GABRP, SERPINB1, IPO13, LRRC37A3, ZNF394, KRT19, ATP6V1F, DLD, CEMIP, G0S2, SSX1, LPAR6, CSTA, PRR11, MPC2, CITED2, KHDRBS3, PLK2, KLK10, CKS2, FBXW12,
ZNF83, GTF2H3, CCNG2, EMP1, DUSP10, SORT1, PYCARD, SNAI2, TMPRSS11E, MCM2, ZNF611, DNAJB9, ZKSCAN1, ATP6V1D, ALOX5, ECM1, XRCC2, COG5, PPL, CYBB, FAM193B, HSPB1, GNAS, PKD1P1, IGLL1,
LYN, PEG3, RNPS1, REXO2, NOTCH2NLA, SPRR3, ALDH1A1, IL1RN, DCT, POLR2J2, TNFSF4, CD14, TACSTD2, ACP1, DGKA, ZNF43, ASNS, GNA15, PPP1R15A, YPEL5, NAMPT, SPON2, FABP5, CRISP3, FRMD4B,
PITX1, DIP2A, S100A14, HAUS2, AKR1C3, FPR1, PHACTR2, NT5C2, DHRS2, BPI, CDKN1A, NPIPA1, CLDN7, RCBTB2, KRT6A, NAIP, MMP9, TRIM29, RNF44, RHOBTB3, S100A11, PLBD1, TPM4, RIOK3, PLAAT3,
STK38, DSE, MYC, GADD45A, IFRD1, SERPINB8, DKK1, CLEC5A, PCLAF, HBD, PSMC2, CD84, TRAM1, ZNF117, AZGP1, CERT1, RPL26, H2AC6, CXCL10, TGFBR2, LYST, SYNE3, MBL2, CHGB, FIS1,
CHIC2, YBX3, RAP1GAP2, CAMP, SPRR1B, EYA2, ZNF277, CD9, RDH5, AMIGO2, F5, ZNF430, MIR22HG, NSUN5P1, ZNF44, TFPI2, S100A10, PLIN1, LARP6, CHPT1, TPD52L1, RRAGC, ELL2, ABAT, SMPDL3A,
ATP5F1C, NPM1, BTF3P11, C3AR1, CLEC2B, MMP11, PLXNC1, AZU1, WSB1, THBS1, OSER1, PLAU, COL4A5, S100A2, MRPS16, PRSS3, STX3, RSRC2, CEACAM1, ATP2B4, GATAD1, SPP1, SOD2, GCNT3, ADIPOQ,
RNF125, ASS1, PDZK1IP1, KRT6B, BPHL, MME, DNAJC2, MICAL2, POLR2J, HTR2B, SCD5, CORO1C, SNX7, MMP8, ZNF224, NFE2, IFT20, ELOB, CHI3L1, LAIR1, TOX3, CTSZ, CRCT1, CLEC7A, AGAP1

Decreased expression (249):
SPRED2, AQP3, PLK1, LAMP3, FGFR3, TSPAN8, LMO2, SELENOW, PSIP1, GPD1L, SPARCL1, TIMM17B, ADO, OLFM1, NLGN4X, FABP1, SHCBP1, C1R, MX1, DPYSL3, LPCAT1, CFH, ZCCHC24, CPS1, ID1,
IMPA2, SPC25, ETV5, PUF60, EEF1A2, SLC25A15, CD93, HOPX, HERC5, DCXR, DCPS, DAXX, SPARC, MSLN, CCNB2, VWF, CSGALNACT1, C7, C4BPA, OGFOD3, COPS7A, CCNF, ISG15, CCL21, PDE4B,
MT1M, SRPX, MARCKSL1, SFTPD, SLC39A8, FOXM1, IFIT1, TCIM, TMSB15A, LY6E, ALCAM, ANOS1, SPAG5, ATP1A1, EMP2, KIF18A, IDH2, LIG1, SCGB1A1, SFRP1, TMEM38B, BRCA1, CXCL14, ADCY3, SORD,
HEY1, WWTR1, SEMA4C, EPHB2, LANCL1, PDE2A, FXYD6, DLK1, UBE2S, SFTPA2, DDHD2, C1S, STAT3, TOR3A, TNS1, SYNM, PRKD3, IGSF3, SUB1, SLC43A3, CRIP2, RUVBL1, TNC, TIE1, DMD,
COL14A1, CXCR4, PQBP1, CCL5, NFIB, CCDC22, AQP4, IGFBP2, OIP5, AQP1, NDC80, ALPL, BIRC5, CCDC47, ANXA6, CIRBP, SUCLG2, RPS6KA1, ICMT, SFTPB, SFTPC, WDR13, MGLL, SDC1, NUCKS1,
TEAD4, GPC3, CH25H, CDCA3, HS2ST1, IGF1, RNASEH2A, NGRN, DHCR24, BST2, EDNRB, C1orf115, HOMER1, HSDL2, SMAD2, CARMIL1, CHEK2, DAG1, ABCC4, UCP2, TBCB, CDC42EP4, NTRK2, IFI44, FABP7,
MYH11, ST6GAL1, GRB14, CRISPLD2, LIMCH1, MFHAS1, ARHGAP11A, GPX3, ICAM2, CIT, GAS1, COQ2, ECI2, FLOT2, MCM5, BLTP2, PRKDC, LYVE1, PRMT1, CDH1, IGFBP5, NETO2, WEE1, GRAMD1C, SLIT2,
DMBT1, EHHADH, GLB1, ZBTB18, DLX2, PARPBP, ASF1B, MLF1, EIF1AY, IFI35, ALDH1A2, DES, NKX2-1, FBXO11, HTATIP2, FGFR2, IMPDH2, COL4A3, PLGRKT, RAB21, GPM6A, TUBB6, SYBU, CYBRD1, SOBP,
MPHOSPH9, ELOVL2, GINS3, RAD51AP1, EMILIN1, NEIL3, DLGAP5, MCMBP, KIF18B, GTSE1, NUP93, CHKB, LAGE3, SORBS3, SKA1, LRP4, C8orf33, USP11, TRMT5, CSPG5, ERLIN2, RFC2, LTBP2, LGALS3BP, MOXD1,
SLC3A1, NTS, FBXO5, MYBL2, CYP4B1, TRAPPC4, CASKIN2, PSAT1, PRPS2, CENPB, TPI1, ID4, SDC4, TSPYL5, MX2, LAPTM4B, DNASE1L3, CCL19, NUDT21, SERPINE2, WBP1L, DEPDC1, CDT1, KANK1

Set: CBX7
chromobox homolog 7.  (NCBI Entrez Gene Database, 23492)
Link: https://ncbi.nlm.nih.gov/gene/23492
